CRCGN015_MCF10A_48H:H22
Homo sapiens, Harmonizome dataset Carcinogenome Chemical Perturbation Carcinogenicity Signatures

CH-223191 100.87 um perturbation at 48 h in MCF10A (Carcinogenome)

Set type: small molecule perturbation
Association: gene-small molecule perturbation associations by differential expression of gene following small molecule perturbation
Measurement: gene expression by L1000 assay

Increased expression (1000):
CXCL2 WIF1 PMAIP1 SQSTM1 CXCL3 CHAC1 DUSP8 NPC1 ATF3 H2BC21 PCK2 PTPN1 PPP1R15A JOSD1 LOC128125814 DDAH1 SPSB1 GTPBP2 PGGHG CREB5 FICD ASNS TSC1 RMC1 LONRF3
PLA2G15 TRIB1 SYNPO2 DNAJB9 CARS1 VSIG2 GPRASP1 JUN VGLL4 GARS1 KDM6B TPO RAB15 GCC1 PTGS2 CLCN4 HTN1 NFKBIA MTCH1 NAV2 HYOU1 ARMCX3 ZFP36 HIVEP1 ZNRF2
TGIF1 NOSIP SLC26A4 DGKI CDPF1 GFPT1 RNMT ST3GAL1 SLC6A1 CLCN6 USP36 SLC30A4 ZNF331 CXCL1 NIBAN1 MGAT4C GPATCH2L IRF7 TNFSF15 ETNPPL OLAH PIGA REL SLITRK3 WASHC5
ISG20 NR4A3 HERPUD1 PLAG1 CYTH1 FAM174B MRPS18C CNTN6 COLGALT2 TTC21B SLC2A14 FGR ZCCHC2 LARP6 CYB5R2 WIPF2 LRCH3 CNMD RHBDF1 PTPRR CCDC93 DGKB VPS50 SWAP70 DNAJB2
PCDHB8 PIK3C3 PCDHGA8 ADAM2 CLDN14 PRR36 SERPINB9 ZBTB10 ZNF778 SUV39H2 AKAP5 ITSN2 TENM1 HAO1 FLCN PKIA PPFIA4 CABP5 HSPBAP1 CSGALNACT2 MXRA5 PLA2G2F KLHL21 ZNF549 NOTCH2NLB
OXSR1 SCAI PLEKHF1 CASP9 MAGIX SOX4 ARHGEF26 VEZT COLEC10 MCF2L2 JADE3 ZIM3 CCDC82 LRRC32 CSRNP2 SLC38A4 ASB4 EGR1 SOX14 LMO1 FOXB1 IL1RAPL1 IKZF3 MAGEC3 SMG1
OR1A2 GNRH1 PLPP3 PHF21A NALF1 NUP58 ANKRD37 SPICE1 PRKCG SCARF1 RBMY1J ACBD3 MAP3K8 HTN3 DOCK3 TTBK2 OR10H2 CYP7A1 ZNF701 IFNA2 TSBP1 SLC5A6 USP53 HBP1 CCNL1
IGF2R ADCY10 PCDHA10 RFPL1 AGO2 EZH1 HS3ST3B1 CTAGE1 F9 DRD1 CHRNB4 RAB29 VPS37C LY6G6F-LY6G6D CCL7 ZNF674 SALL1 ANKRD12 ZNF548 ABL2 SECISBP2 FN3K GSAP IRF9 ZNF780B
MMP25 ZBTB39 GRIK3 KCND1 USP47 IFNA8 MAP3K20 BSDC1 SAGE1 TAPT1 JCHAIN NALF2 ARMCX5-GPRASP2 ZNF426 SPATA6L SMPDL3B ARID3A PLA2R1 SLC6A16 FOXE1 ANKRD7 TRIM33 SEPTIN4 SUPT7L ASCL2
SOX3 WRNIP1 DENND5A SLC2A3 RIC8A ARC STIM1 TBC1D22B VPS11 PTPRS HS3ST2 KCNJ10 STRN TSHR CRYBA1 TBL1Y LRRC2 HBEGF ZNF529 TREH WDR19 SLC6A9 IFNA5 SMR3A TM6SF1
MMAB ZNF442 ZFYVE26 PF4V1 ZNF154 CNGA1 NAMPT CDH9 NOX3 ELK4 MORC1 FOSB TMC5 LDHAL6B AOC2 CYSLTR2 ONECUT1 SLC25A31 RSF1 TMEM268 ATXN3L NAGK CNTNAP1 CFAP46 LMTK2
HMOX1 ZNF10 NEFL IMPG1 KIAA0319 GPKOW RBM41 GYS2 GRIN2A PARP8 PACSIN3 IL6 TBR1 NT5DC3 TJAP1 PHKG2 TNP2 TRPC5 NABP1 GRIN2D TRIM49D2 GUCY2F PRH1-TAS2R14 TDRKH DCAF1
ZNF749 KDM7A TMOD2 TSPOAP1 ZC3H12A DIAPH3 CATSPERB FCAR SIRT1 EDEM1 PGPEP1 SLC38A7 MROH9 KHDC4 ZNF157 CD28 CFAP68 THAP9 IQSEC3 CHRM2 PLEKHH3 ANKS1B MTMR7 MAPK7 IER2
KNL1 ZNF343 GABRG3 GIPR CDADC1 PURG BSN HS1BP3 PEX5L PRKRIP1 SIX6 ANKRD1 RFX4 FAM135A GABBR2 HDAC9 ZNF254 MYCT1 CD160 USP27X PCDHGB5 GNG13 GTPBP10 SCN8A TEX12
VTCN1 DAPP1 GLRA3 MCTP1 CCRL2 SPATA1 GP6 GNRHR KCNAB1 ZMYM2 SIGLEC9 ADAM29 SHFL OR2S2 IRAK3 ADRA1A TRIM49B PODNL1 MLLT1 IFNA1 KCNJ9 POU1F1 ELMO1 SPSB3 OR2W1
USH2A SMR3B PPP1R2C ANP32D ITIH4 TAS2R9 P2RX7 TREM1 MOCS1 CBX7 ZFAND3 UPK1A EPHA7 SLC18A1 MYEF2 TUFT1 PDE6C SLC28A3 ANKRD34C PDE10A OPRM1 KCNV1 UBQLN3 ZNF132 TG
CYP2C8 EFNA2 CFAP43 PPP1R9A B3GALT1 FAM13C FAABTP UPK3A TAF13 BRAF RFX3 SPOCK3 PYHIN1 TMC7 SPATA17 SSTR1 IFIH1 IFNW1 ENTPD1 CMKLR2 SPO11 ZNF391 RPA4 IFRD1 CNKSR2
TTC17 BMP15 FSCN2 ZNF440 KCNJ4 PLSCR2 USP11 ZBTB48 BRINP1 OR2F1 ZNF81 SLC12A5 IL25 USP6NL HOXB8 QRICH1 MMRN2 OR2H1 TRANK1 AP1G1 CST2 C2CD3 STXBP5L ELF5 CHFR
ARMCX2 WASF3 PPP4R4 CXCL8 PTTG2 AGTR2 TF PLGLB2 FMO3 WSB1 HAUS2 TRMT9B LPIN2 CALCOCO1 RAVER2 RUNX1T1 TAS2R13 AGO4 SCN11A LCOR RANBP10 MARCHF2 SORCS3 ANKRD44 GPR25
TRIB3 ZNF214 RAB6B FOXL1 OR2B6 RGS16 AICDA SLC3A2 NR4A2 ADRA1B ZNF611 SH3GL2 GADD45A ZNF682 NYX ZHX2 RAD21L1 MMP10 ADAM17 TUT7 CSN1S1 MARCHF3 NOX4 DENND4B LPA
GCM2 KRTAP9-9 GSC2 CDH20 TNFSF11 TBX21 GLRA1 AMOT OR1D4 PARP11 ADAM18 SIK3 RXFP3 IL17F KCNA1 MLNR MS4A2 RELB TRIM52 MBTD1 ATXN2 PGK2 SLC44A1 ADAM21 NSUN7
OR2J2 DTNB MOG TAS2R8 PLAUR POU6F2 AGBL3 CD37 DRD3 KRTAP2-3 RND1 MARS1 CACNA1C TAS2R4 TCEAL2 ACOXL EHD3 FBXO24 SLC17A2 ABCA1 SLC8A2 TEX15 FEZF2 MAGEB3 ULBP1
EPB41 LZTS3 ETV3 COL14A1 INPP5J GOLGA6B DOCK4 H4C7 NFAT5 LRIG2 OR7A10 GFM1 KIAA0408 AGPAT4 ENPP4 ZNF585B FRAT1 S1PR5 LRCH1 WARS1 ZNF140 CALCR CFHR5 LGALS13 EDA
SERTAD2 GDAP1 ELMO2 GRM5 SLC5A4 OR11A1 RCVRN KCNC1 PFKFB1 FOXD3 BCORL1 GABRA4 PLA2G4C GPR85 SYN3 XCR1 OTC CA3 UCP1 CYP39A1 NRDE2 TET3 CFHR3 CRYGA ZNF471
INSL6 HPR ZNF160 PPFIA2 CCDC86 KCNJ2 STX11 GRIK4 GATAD1 SLC1A4 AMT JCAD GSG1 CBARP TUT4 SHANK2 MTNR1A RNF17 CABP1 LRIT1 NPHP1 IGSF1 PPARGC1B PDE12 B3GALT2
GFRA4 ARID5A OR2B2 PCDH11X ZNF80 KCNAB3 ADH1A MSH4 TRIM45 GHRHR SCN3A ENTREP1 CAMK4 CCDC144A POU2F3 TFDP3 DFFB CYLC2 CCDC121 PAPOLB FAM124B DYNC1LI2 KDM6A ZNF234 CCDC70
GCM1 LGR5 IL23A SLC4A5 CACNA1E SLC2A4 SLC25A30 NMBR CEP41 MTRF1L LRP1B DENND1A LBX1 OR3A2 PFKFB2 C8B MTHFD2 ARHGAP26 THPO PPWD1 OLIG2 SCN2B EYA3 ZNG1A PTPN22
CPLX2 NANOS3 LOC100996750 ZC2HC1C VWA5A BMP4 SH3TC2 LRRTM4 VPS53 PSORS1C1 ADRB1 ATP1B4 PTPRE ZNF506 ADARB2 PPP1R16B ETV6 RASIP1 NPVF DCSTAMP ZBTB33 VHL GUCA1ANB-GUCA1A CYP2C19 PHKG1
ELF3 ZMYM5 RPE65 DLGAP1 FPR2 TMEM158 BRSK2 PAPOLG GK2 CALY PHLPP1 EXO5 TBCC MPIG6B PHAF1 TMEM41B MUC3B THEMIS2 TAS2R16 TLR6 SELENBP1 AIPL1 MTUS2 ZFR2 NME8
ZNF613 GPR75 GDF15 BPY2B CDH12 EPHA4 TEX28 DNAJC28 ZNF221 PAX8 CRYGB MS4A1 R3HCC1L TULP1 FBXO42 GPR63 HRH4 TIGD6 SLC35F5 LUC7L OR7A17 CAMTA1 AP4E1 ITIH1 CCNJ
LALBA SCRT1 PCDHGA11 RGL2 SLC7A11 CLEC2D CRB1 PLCH1 ART4 ATG2A LGALS12 B3GALT5 IQSEC2 ASXL3 SRF ZNF362 OR1E1 ZXDA RHEX CHIA LOC122539214 TLR4 WNT2 GRIA1 UCN
DCAF4 OR2F2 TSSK1B SERPINB10 SPACA1 BRS3 ARL4C CHD6 SYN2 SLC2A2 WBP4 TBX4 ZNF460 MYRIP CHST4 SFRP4 MYO16 ADGB WHRN MASP2 TSPYL2 ZNF37A PIWIL1 FCRLB FRMD4B
KCNH1 PLEKHM2 NLGN1 GML ZNF407 HCN4 TBC1D15 CPNE2 ST8SIA3 TDRD3 CNTNAP3B C4BPA LOC102724560 SEMA3E ACKR3 CCDC85B BCL2A1 GDPD5 FUT9 GRIN2B PAX4 FRMPD4 TLR5 TRPA1 KIF13A
GNAT2 FKRP CPSF7 SRY MAPRE2 PDE1B ATP1B2 TNN CD52 ZIC3 SPATA31C1 SNCB ZNF423 TRPM2 SLITRK2 FGA HESX1 PRKN ZFP69B CRX RAP1GAP NR2E3 KIF24 ARHGEF2 CACNA2D2
SHH NPY4R2 ACSL6 WNT3 CCDC30 RADX C1R ECHDC2 FRY FGF14 NPBWR2 EPHB1 KDM4D KIAA1549L RIPOR2 G6PC1 INHBE ANGPTL3 TLX3 FAIM2 HPS1 AANAT MYH4 HCK PRELID3A
NOX1 SAMSN1 CCL20 ETV2 SYNE3 PPARA KALRN TLR8 FGF8 JPH3 PPARD TSPAN4 GPLD1 GAD2 ZNF222 KCNV2 P2RX4 NFE2L3 SLC22A2 H6PD MYO3A KLF3 ABCF1 MEF2B KIF21B
IKZF1 KLHL11 SLC35E2B TTC22 SLC30A10 CPB2 STK38 HTR2C IFNA16 DDX25 AFF2 GNGT1 GABRA1 PITPNM3 NGLY1 KIT CDX4 FBLN2 CXCL6 JHY ADGRB3 GON4L LRAT CYRIA AKAP6
KATNIP ANKRD2 MMP7 IL19 IL21 ABCD2 EMSY TMEM223 SPTLC3 C6orf89 OR5I1 PPFIBP2 PPM1B EIF5A2 PHF24 ZNF195 GPR176 DNASE2B NCKIPSD IL24 COL19A1 OPN1SW MAFF HBA1 TCEANC2
PDE6H RFNG TULP2 CDK5RAP3 GPR50 MSANTD3-TMEFF1 NR6A1 MYOZ2 SPIN2A COQ8B UPK2 NKX2-1 ARHGEF18 TBC1D17 RAPSN CHRFAM7A PKD2L2 CHRND CACNG2 RCBTB2 MAGEB4 CYSLTR1 ENPP1 KDR TCF7
NEUROG3 TAS2R7 ALPK3 ZBTB7C TAAR2 OMP CNNM4 IL6R HES2 BTC ADAM30 ACTN3 KCNH6 SYNPO2L ADCYAP1 CEP70 GRM7 FAAP20 IRF6 MLPH CORT SAP130 TTPA IQCB1 SCN3B

Decreased expression (819):
MSMO1 PCNA CDC20 TIMM9 S100A8 IARS2 MAD2L1 DCK ADI1 PLK1 ALG3 PCBD1 CDK1 PCMT1 WDR12 ELOVL6 INTS13 RXYLT1 RUVBL1 FASTKD3 GTF2A2 CCNA2 TMX1 MELK SIGMAR1
POLR2I MYC PARP1 FGFBP1 RPS5 CDKN3 KRT14 NDUFB6 MRPL12 TRIP13 SPRR1B PSMG1 APRT DCTN3 CNIH1 GINS2 PGM1 TOP2A GADD45GIP1 TSPAN3 PSMD10 LDHB ETNK1 ATP5MC1 SLC25A46
PEX3 POLE2 GCSH PYGL RACGAP1 LDHA TMEM33 STOML2 CDC25B POLA2 TGFBI HACD2 GDE1 UNG CD320 HACD3 BIRC5 ZMPSTE24 CENPX C1QBP CBX3 GOLT1B PARG CAB39 TECR
UROS S100A14 VRK1 KIF20A RSU1 RPA3 NT5C FAM216A GGH GET1 POLR2H TMEM14A MRPL3 HEATR1 PRELID3B OXSM TACC3 UQCRFS1 PBK MRPL46 NCBP2 CCNB2 CREG1 PRMT5 HSPE1
GIN1 HARS1 CRYZ RPL39 LANCL2 FKBP3 ASCC3 RBMX HSPD1 PEX2 COQ2 ALG6 NNT COPS4 AKT1 LSM3 MIS18A CDCA3 HMG20B ITGAE HMMR NDC1 ARL6IP1 PNPO CTSC
RWDD1 ATP5PO MRPS2 XRCC5 BPNT2 NLRP2B ADH5 MRPL19 PES1 PMPCA ENTR1 DLGAP5 RMDN1 ZWINT PPCS TRAPPC3 NETO2 GEMIN2 GEMIN6 UTP11 GFUS SLIRP RTRAF TFB2M DDX46
PPIH DCTPP1 DMAC2L BOP1 CISD1 SUCLG2 CHMP6 POP5 DAG1 PPA2 COMMD10 CRTAP ZDHHC24 MRPL16 KDELR1 COMMD8 TIMM13 TUBG1 MYCBP RECQL CCT4 AKR7A2 RPL27A PDHB LGALSL
UQCRC2 S100A3 NUP54 TUBA1B MTIF2 ASF1B PTDSS1 NUP37 ALG9 MRPL58 GATB NUP43 ALDH18A1 SSNA1 UBXN8 SAR1B HMGCR STMN1 NCLN FDFT1 KIF11 MCM6 MRPS33 RPS23 RPS15A
SAMM50 LYPLA1 HADH CENPN MRPL39 ABCE1 ITGB3BP ECHDC1 HDDC2 TMEM147 KRT10 LSM4 NUSAP1 SLC6A15 AUH MRPS15 POLR2F ARL5A HJURP TXN2 MPC1 CCT7 RRS1 TMEM106B CDK4
CSK MDH1 ATP5F1D ABCF3 DDX54 B4GAT1 ANPEP NDUFS7 SPDL1 RPS3A ACTG1 COA3 HEATR3 BMPR1A TMEM135 LGR4 COMMD1 THG1L EIF4E LIN7C ARMC1 CDCA8 RAN MRPS35 AATF
PRDX4 COL17A1 DCPS PPIC GRPEL1 MT2A PSMA3 CCT3 EEF1A1 SKIC8 GPHRA PPP1R8 NHP2 GTF2H5 CD164 LSM7 POLR3K EAPP NDUFB3 DEXI DEPDC1 VKORC1 MAZ CYCS DCXR
CCDC51 EBNA1BP2 SDHB RBFA UQCRC1 CCT6A RDH11 NABP2 PDCD6 SSBP1 STOM AGPAT5 FXYD5 TEX264 G3BP1 SEC23A DDHD2 CMC2 MRPS7 AVEN SNRPE CENPA RIOX2 NDUFA8 DDX39A
LSM1 ALDOC LAGE3 CD58 MRPL42 FBXO5 TM9SF2 BUB3 DENR ATP5ME LRPAP1 NDUFAF4 PHB2 ECI2 ATP5PF STAMBP EZH2 TMCO1 RPL41 DHX29 PGRMC1 DTYMK ADO TPX2 DDX50
DECR1 TOMM70 CCL21 SUMF2 PSMB3 UBE2C OXCT1 WDR83OS DCPH1 CUTC GNPAT EMC8 LANCL1 OAT SLC2A4RG SUCLA2 RPL32 S100A9 C1GALT1C1 DPY19L4 ALG5 HMGB3 NME4 PHB1 RPL29
EXOSC9 SKP1 ANAPC15 SPCS1 MRPL18 ANAPC10 ANP32E MPZL1 NDUFB7 RPS18 RPL23A AASDHPPT TMED7 COX6B1 GRSF1 MRFAP1L1 GRHPR PRC1 POLR2K RWDD2B SH3D19 TMEM185B PSME3 TSNAX SPC25
MRPL17 S100A10 RPS27 EHBP1 LCMT2 PRCP GOLGA7 NEK2 MOCS2 SRSF8 SLC25A11 POGLUT2 ZDHHC6 RPLP0 HSBP1 FOXD1 TMEM267 RPS10 NCAPD3 NOP16 VBP1 PIGH VDAC3 HSPA8 ORMDL2
NDUFB5 LDLR RPP40 PHKB FBL SDHD COPZ1 MRPL15 MCMBP SRPRB UQCRH AURKA SYCP2 MRPS27 SNRNP25 MRPL40 IL18 DCTD CKAP2 FSTL3 PSMD8 SLC30A9 LARP7 PA2G4 ZNF83
ANXA7 SLC25A1 HNRNPA2B1 SNRPG H2AZ1 ALDH1A3 SLC27A2 NDUFA7 CEP55 SUB1 NME1 TP53RK PIGP PRPS2 TMED1 MTDH MED28 DNAAF2 GNG10 ERLIN1 PDLIM2 ATRAID CETN2 ENOPH1 ASPM
CSE1L SNRPD2 PYDC1 MTHFD1 UXT COQ4 NOLC1 CABIN1 SMARCB1 RTCB CCNG1 ATIC SRMS NPR2 BLMH RPS6KA1 PEX11B ALG8 RPS4X SMYD2 PRKAG1 NPM1 CLPB MTREX PTTG1
MCM5 HDAC2 EXO1 PYROXD1 ERGIC2 JPT1 CKAP5 KIF14 KRT6A RALB SPRR1A COA4 TIMP3 MAP2K2 RUVBL2 LOC112694756 MAPKAP1 OSGEPL1 SNX17 FRG1 HNRNPF CTPS1 SRSF3 COX16 CETN3
OLA1 FAM174C GAPDH HIBCH RPS19 MTG1 COX5B COASY ETFB AP5M1 POLE3 APEX1 FARS2 SELENOT DCLRE1A HSPA4L LSM2 RAP1GDS1 NDUFB1 NIF3L1 MRPL34 MTCH2 TMEM38B GNA11 TIMM8B
UTP20 NSA2 ALDH3A1 TIMM23 UQCR10 NUDT2 EIF4B ELP5 DLAT CLCA2 CNBP GIPC1 SDAD1 PDCD5 CCDC6 PSMG2 GLRX5 DMAC2 ATP5F1C PUF60 RMI1 TYK2 TMX2 CAMLG CYREN
CLPP SERPINE2 DCTN4 DKC1 MST1R CASP7 SENP2 DGAT1 CCNI TUBA1C SETD3 GRWD1 MISP DOLK RABGGTA PCMTD2 SPTSSA MRS2 RPS12 SNRPF PIMREG SMAGP RPL30 MGST2 PPP1CA
RPLP1 AP2M1 COMMD3-BMI1 ITGA6 TMSB10 ABHD10 SINHCAF SPTLC1 MCRS1 ECD SMTN MCM9 DERA PAICS CCT5 TUFM KANSL1 KIF18B CSTF1 HOXC4 DNAJC9 YARS2 MZT2B IDH3A DCBLD2
IFRD2 UBE2K COQ3 COX5A SNRPA CDK2AP1 ARFIP1 PSMA4 YIF1A SPAG7 CENPM ATP5MC3 SRSF9 NUBPL MRPS14 HNRNPDL CNPY2 CHURC1-FNTB PRPF4 ECHS1 CA12 TRIAP1 NDUFS3 HSDL2 TSEN2
LDHD PALS1 HLTF RPL7A RNFT1-DT METTL9 SNRPD3 PTOV1 CTSG NUDT9 RPS13 NUDT18 LAPTM4B TDP1 PPIP5K2 PPIA SCAMP2 AAAS ARL4A DHFR NDUFC1 BRF2 DYNLL1 PIGO SSR1
TPM4 RAB4A ARL6IP4 TARBP2 WDR1 SRSF2 MTX2 RPL9 ALX1 HSD17B8 APEH ECT2 MPV17L-BMERB1 IVL PSMC6 G6PC3 RPS24 GPHN CNOT7 CDK7 BOLA1 POLG2 NEDD8 ISOC2 OIP5
PAGR1 HSP90AA1 UCK2 TMEM126B ACTR10 YAF2 EIF2B1 CRLF3 SRI KYAT3 ESD PAM16 BOLA2B ARMC6 ADRB2 IMPA2 FJX1 DIMT1 USF2 ANAPC5 ACYP1 HNRNPR PARL GPD1L ZNHIT3
RPL26L1 CYP51A1 POTEF TIPIN TEFM RFX5 GHITM ATP5PB REEP5 PON2 TMEM168 HOXC6 MOB4 TWF1 TXNDC9 POLR1A RPL18 BCS1L CDC45 BTN3A2 THOC7 KARS1 CMAS ANAPC1 CYB561D2
UBE2NL CS TSPYL1 SUZ12 NOL8 SLC30A5 GPSM2 RHOT1 ABCC4 UBE2S NMD3 RIN1 MCM3 SPPL2A PRMT3 AMZ2 GNAI1 RBM42 INF2 TOMM6 TMEM109 THYN1 NIT2 PCLAF CHEK1
TXNDC15 NRDC IGFBP6 PEX7 LRPPRC MPC2 TOMM22 RABEPK MECR NEIL3 PITRM1 ST20-MTHFS RMND1 CAPZB ZNF593 CRIPT KRT16 CDC123 PCOLCE RPS29 WBP11 TCTN3 CAPRIN1 GPN3 DHPS
ATP5F1B ERI2 PNO1 FASN ADIPOR2 PAQR3 LSM6 SGPP1 CCND1 PRPF39 B3GAT3 HMGB2 METTL8 GSTA4 SLC39A6 GET3 SLURP1 TPT1 BCLAF1 SLC35A1 MAT2B HSPBP1 GTF3C3 NELFB SOAT1
TIMM10B POLD4 NPM3 SNF8 LETMD1 AKR1B10 SHCBP1 BMP1 RSRC1 SEC11A NDUFS4 NDUFS1 SUV39H1 GOLPH3 CHL1 HSD17B12 SH3BP1 RETSAT MAEA
